Set: CPC004 VCAP 24H-cinchonine-10.0
Species: Homo sapiens
Database: Enrichr library LINCS L1000 Chem Pert
Set type: genes differentially expressed after treatment with a drug or compound
Resource: https://clue.io/

Up-regulated or higher (2):
- ATP2B1 (ATPase plasma membrane Ca2+ transporting 1)
- HCG4B (HLA complex group 4B)

Down-regulated or lower (11):
ZNF862, C5, TSPAN4, CEP85, ZNF93, ANAPC5, REEP4, CCND2, ZNHIT1, TRIB3, EHD1
